Perturbed factor: Prdm2 (DataSet_11_108)
Species: Mus musculus
Database: KnockTF
Method: differential expression after knockdown or knockout of a transcription factor or cofactor; direction is not given

Most changed genes, in the source's order (500):
Gngt1, Nefl, Stmn4, Actr3b, Scara3, Igfbp3, Apoe, Clu, Osbp2, Il33, Igsf5, Serpinb2, Mgst1, Speer4b, Gda, Efhd1, Ncf4, Colec12, Cxcl5, Serpinb9b, Rnf144b, Tmsb15a, Nefm, Tubb3, Cd34,
Abca8a, Gzmk, 4930413F20Rik, Lpl, Adam23, Procr, Defb41, Sema3c, Gpr176, Ppbp, Cebpa, Sprr1a, Slc14a1, Ptgfr, Artn, Svep1, Thbd, Prr9, Cd28, Rcan2, Ctsf, Itpk1, Grb14, Lims2, Slc9a2,
4930554C24Rik, Pabpc5, Celf4, Cxcl1, Apoc1, Phex, Tspan7, Gria1, Atf3, 4930570G19Rik, Diras2, Agtr2, Bex1, Mro, Cd36, Sp8, Pygl, Actl6b, Vcam1, Selp, Angpt1, Cck, Add2, Pi15, Thsd4,
Fam187a, Coxfa4l3, Cdh11, Creb5, Mgarp, Stag3, Mael, Gsta2, Ocln, Scn9a, Krt19, Csf2rb, Aldh3a1, 4930455J16Rik, Tmem102, Plac8, Wt1, Tex22, 9030619P08Rik, Ly6a, Fbln5, Cfh, Ca9, Igfbp1, Cxcl12,
Spink10, F3, Calcb, 6030498E09Rik, Sdr16c6, Agr3, Nr2e3, Lrrc34, 4933408N05Rik, Ccr3, Lin28a, Nxpe4, Vmn1r11, Slit2, Ltbp2, Aqp5, Dpep1, Hgf, Kazald1, L1cam, Emb, Cda, Slc16a3, Qrfpr, Ptk2b,
Tmem45a, Zfp735, Dcdc2c, Amz1, Egr2, Myh7, Nlrp4e, 4930429F11Rik, Col24a1, Cdh17, Slc26a5, Xist, Tnik, Sparcl1, Agap2, 4933417E11Rik, Wnt10b, Cav3, Gm2a, Lmx1a, Camk1d, 4933411K16Rik, Acbd7, Ugp2, Tifa,
Pde8a, Pdgfrl, Leap2, Mybpc2, Qpct, Prph2, Irx4, Ocstamp, Myf5, Lypd6b, Myl7, Camk2n1, Adm, Sdc3, Stmn2, Lgals3bp, Slpi, Ndn, Mab21l3, Akr1c12, Lpxn, 9330159F19Rik, Slfn10, Slfn3, Cytl1,
Slc1a3, Ube2l6, Enpp5, Krt80, Pla1a, Amph, Apln, Zfp879, Nt5e, Gm14743, Ache, Retn, Cox7a1, Actg2, Pxdc1, Proz, Stc2, Gja3, Vash1, Prol1, Gm10033, Casp4, Ly86, Msh4, Cpz,
Rgs5, Fabp7, Rhou, Pde1b, 6330415B21Rik, Timp3, Serpinb6b, Cplx4, Gm2381, Igfbp4, Dok5, Dhrs3, Ptchd1, Tchh, Olfml1, AU021092, Cd80, Crygd, Mgat5b, Ntn5, Upk1b, Zfp704, Col6a2, Slc10a2, Ccdc179,
Gm19589, Hsd11b1, Fzd1, Frrs1l, Pdlim3, Rdh10, Pglyrp2, Cd69, Arhgef3, Blnk, Cst7, Ccnb1ip1, Ugt2b37, Prdm8, Ca8, Hpgd, Gcg, Nts, 4833422C13Rik, Shisa2, Sfrp4, 5830432E09Rik, Slc27a3, Fst, Ushbp1,
Ap1s3, Serpinb9, Kif26a, Heg1, Gramd1b, C1ra, Tiam1, Rnf183, Nhlh1, Trhde, Serpinb12, Slc7a12, Ear1, Aire, Krtap16-1, Atp8b1, Adam12, Ceacam14, Ngef, Dmrta1, Krtap13-21, Cldn23, S100b, Morc1, Alox8,
C1qtnf6, Elovl7, Hspb9, Abat, Stk31, Arhgef6, Syt17, Nudt18, Tektl1, Adamtsl4, Crlf1, Mgl2, Havcr2, Dnajb7, Spink4, Krt35, Foxo1, C030023E24Rik, Lrrc51, Arl4c, S1pr1, Pik3c2g, Scg2, Mei4, Cst5,
Unc5c, Rin2, Lpar4, Plin4, Adam32, Cd40, Zfp36, Dusp10, Prl4a1, Tagln, Rps6ka1, Col1a1, Cnrip1, Vegfc, Ampd3, Zdbf2, 1700123O21Rik, Aox1, Dsc2, Crygn, Ctxn3, Insc, Fbxo2, Fgf18, Avil,
Mef2c, Glcci1, Syce2, Gzme, Pdgfd, Ildr2, Wwc1, Gprin3, Apbb1ip, Psd3, 4933438K21Rik, Fgf7, Pdlim1, Syt12, Mamdc2, Npr3, Thbs1, Lamc2, Tmprss11f, Rarb, Hmga2-ps1, F7, Nrbp2, Peg12, Smpx,
Dusp2, Pfkp, Asphd2, Bgn, 2610028E06Rik, Csrp3, Cdk18, Alkbh2, Casq1, Akip1, Mmp13, Ctrb1, Foxq1, Aqp1, Lefty2, Fam47c, Ly6f, Prss35, 4930483O08Rik, Scnn1g, Clec2g, Armc12, Sult3a1, Capza3, Prelid2,
Cacna1s, Hoxd12, Lrrc63, Cabp2, Gm12888, Gap43, Syn1, Medag, Icam5, Krt13, Mmp11, Tpd52, Tgfbi, Mptx1, Ccnd1, Il34, Tcap, Apobec2, Igsf6, Adam8, BC016579, Ccbe1, Pak3, Flt1, Ranbp3l,
Ankrd6, Ca3, Rasl11a, Lmod1, Pabpc6, Cox6a2, Lect2, Adamts19, Rasgrp3, Angptl3, Kcnmb4, Efnb2, Prrg4, Npff, Pgm5, 4930470H14Rik, G6pd2, 4930448F12Rik, Tcea3, Gabra1, Defb2, Notum, Plcl2, Fcgrt, Gli2,
Cnn1, Gk2, Rap1gap2, Obox2, Ch25h, Il2rg, 4930511A02Rik, Neb, BC147527, Dkk4, Sycp1, Ctla2a, Inhbb, Dscc1, Tac2, Gucy2e, Tmod1, Arhgdib, Krt14, Cldn6, Ndrg1, Col6a1, Cilp, Rtn1, Nid2,
Actn2, Fibin, Fxyd7, Birc7, Malat1, Cd200, Cpne8, Serpinb8, Slc12a2, Dleu2, Khdrbs3, Adam6a, Igfbp7, Trpc1, Pkp1, 4933422A05Rik, Enpp1, Mylk4, Heyl, Aldh1a3, Mep1b, Hhip, Ctsw, Tspan15, Dhrs7c,
Ankrd29, Fbn1, 2810471M01Rik, Gm11992, Epx, Fbxl13, Pom121l12, Raph1, 4930509J09Rik, Dact2, Rgr, Ubtfl1, Ttn, Cyp2d12, Pcdhb4, Ccdc81, Mirg, Speer6-ps1, Areg, Rgs6, Susd1, Zmynd12, Sh3bp5, Pcsk9, Serinc5
